S1pr2 KO mouse GSE7191 sample 2555
Mus musculus, Enrichr library Gene Perturbations from GEO

Study: GSE7191
Set type: genes differentially expressed after knockdown, knockout, mutation or overexpression of the named gene
Resource: http://www.ncbi.nlm.nih.gov/geo/

Up-regulated or higher (168):
Abcg1, Abr, Aco2, Actr3, Adcy2, Anxa11, Ap2b1, Apoe, App, Arf1, Arf5, Arfgap2, Arhgap39, Atp5f1c, Atp5po, Atp6v0c, C4a, Ca12, Cacnb2, Calm2, Ccndbp1, Cfl1, Clu, Cops9, Cox6a1,
Cox7c, Csprs, Cst3, Cxxc1, Cyc1, Cystm1, Dnm1, Eef1a1, Eif4a1, Elob, Enpp2, F2rl1, Fads1, Fkbp1a, Fkbp4, Fkbp5, Fth1, Gcdh, Gm10221, Gm10709, Golm1, Gsk3a, H3c14, Hbb-b1, Hdgf,
Hsp90b1, Hspa5, Hspd1, Id4, Ifi27, Igf2, Ighv7-2, Inpp4a, Isoc1, Itm2c, Itpk1, Jund, Kcnab2, Kcnk1, Lamp1, Lmo7, Lonp2, Ly6c1, Maf1, Mapre3, Mas1, Mcrs1, Mt1, Mt2, Mt3,
Mtss2, Mxd4, Mypop, Nav2, Ncdn, Nckap1, Ndufa7, Nomo1, Nptx1, Nrgn, Nsg2, Pafah1b1, Parp6, Pcolce, Pdap1, Pdxk, Pea15a, Pkm, Plin2, Plk3, Pmm2, Polr2f, Polr2m, Ppia, Prdx1,
Prdx5, Prkcsh, Prnp, Psmd3, Psmd5, Ptpre, Rasgrf1, Rere, Rgs14, Rhob, Cck, Rnf10, Rnf167, Rnf208, Rnf26, Rpl22l1, Rpl37a, Rpl41, Rpn2, Rps16-ps2, Rps23, Rps24, Rps28, Scd2, Sdc4,
Sdhd, Sec16a, Sez6l, Sf3b2, Sft2d1, Sgk1, Sgpp1, Sh3bp1, Skic8, Slc32a1, Slc48a1, Sncb, Snrpb, Snx3, Sod1, Sowaha, Sprr1b, Srsf6, Surf4, Syp, Sypl1, Tef, Thra, Thrsp, Thy1,
Tmem38b, Tpt1, Trpc4, Tspan33, Tspan7, Tspyl4, Ttr, Tuba1b, Tuba1c, Ubb, Ubc, Ube2l3, Uqcr10, Vars1, Wbp2, Ywhaq, Zfp94, Zswim1

Down-regulated or lower (432):
Cntn1, Ctss, Gad1, Arhgdia, Map2k4, Ngef, Idi1, Chrm1, Stmn3, Uchl1, Snrpa, Fbl, Dcn, Gap43, Hspa8, Rps17, Rack1, Cyfip1, Rangap1, Cog6, Tmem119, LOC674800, Mrpl27, Prkar1b, Gabbr1,
Fabp7, Coro1c, Laptm4a, Gabrg2, Dlg1, Snap25, Selenot, Actg1, Cic, Rpl7, Gstp1, Ramp1, Rps18-ps6, Sparcl1, Fyttd1, Sez6, Hdac5, Cox7b, Atp1a2, Timm23, Morf4l2, Oaz2, Rplp0, Ndufa3, Shisa5,
Rpl27a, Uqcrc2, Pgrmc1, Rabac1, Zfand5, Dync1i1, Agrn, Ddx5, Zwint, Spin1, Abcd3, Slc27a1, Trappc1, Cadm1, Skp1, Atp2a2, Kcna1, Stub1, Ndufv1, Dkk3, Nnat, Ndufa5, Septin7, Ctps1, Ndfip1,
Tiprl, Gm11353, Syt11, Nefl, Mcrip1, Ociad1, BC004004, Ice1, Ctbp1, Apba2, Gng3, Mapk8ip3, Ccn3, Gnai1, Ptprs, GM19558, Rnf112, Bmyc, Serinc3, Prepl, Crmp1, Ap3b1, Hspa9, Slc3a2, Tradd,
Pkp4, Safb, Dctn1, Txn2, Dctn3, Btbd3, Spock1, Olfm1, Map1lc3a, Ube2b, Serpini1, Tubb5, Ewsr1, Tmem223, Snap91, Ctnnd2, Vps26b, Psd, Rnf14, Dnajc8, Spock2, Ndrg2, Mapk9, Yif1a, Cdk5,
Rhot1, Cs, Ncor2, Smim14, Arpc3, Smpd1, Ndufs2, Erdr1x, Ptgds, Rtn3, Nucleolin, Gnao1, Astn1, Phtf1, Ap1s1, Cdk2ap1, Saraf, Arl2bp, Gnaz, Cdh2, Ehmt2, Arhgef25, Slc22a17, Ypel3, Rsrp1,
Icam5, Eif4a2, Zmiz2, Dynll2, Ctdsp2, Snhg11, Hpcal1, Septin9, Rpl3, Psmb7, Psma3, Maged1, Atp5mk, Ndufc1, Rab12, Gpi1, Adgrb1, Aamp, Dlg4, Mfge8, Igsf8, Ly6h, Dnajc7, Elovl5, Dynll1,
Sar1a, Ptp4a3, Gabarapl1, Tmx2, Ndufs1, Pcdhga10, Zmynd11, Gnb2, Eif1b, Myl12b, Arxes2, Aldoc, Tkt, Fam98a, Slc35h1, Bckdk, Ptov1, Wsb1, Ppp2r5c, Git1, Pura, Sec61a2, Sst, Zfr, Nab2,
Stmn4, Serinc1, Ldha, Nr4a2, Nop53, Eef2, Kif5c, Cdk16, Hdac6, Supt5, Nptn, Ctsd, Fdft1, Ppp2r2b, Tbr1, Gpm6b, Pgam1, Ndufa9, Pfkm, Mapk3, Itm2b, Hsph1, Cdc50a, Matk, Mycbp2,
Atxn7l3, Ctnnb1, Cdc42se2, Clk1, Prpf6, Cd81, Nrep, Myl12a, Vsnl1, Arf3, Ppdpf, Kalrn, Sumo3, Rasgrp1, St3gal5, Tceal9, Npm1, Calm3, Bbln, Rac1, Bdnf, Vps26a, Grina, Nr4a1, Eif3g,
Kif1a, Glrb, Elavl3, Morf4l1, Hnrnph1, Fbxw7, Tmsb10, Vps28, Gaa, Rps7, Rps2, Pdhb, Hsp90aa1, Uqcr11, Sgta, Aatk, Ftl1-ps2, Ttc3, Csnk1g2, Aimp1, Cops6, Hey1, Rps6, Atp6v0b, Dlgap4,
Apbb1, Pcsk1n, Syn2, Dync1h1, Prkacb, Atxn10, Chpf, Pik3r2, Rtn4, Pfn2, Gm14326, Atp13a2, Prkcg, Calm1, Pde1b, Anapc5, Per1, Tnpo3, Mrps34, Marchf6, Gapdh, Xpr1, Arpc4, Rab24, Mllt11,
Ece1, Tmem165, B4galt2, Mid1ip1, Slc25a4, Tomm7, Mlf2, Celf4, Rxrb, Adgrl1, C1qc, Samm50, Ina, B2m, BC094435, Kdelr1, Cplx1, Snca, Stx1a, Nr2f1, Acot7, Ndufab1, Egr1, Sult4a1, Sfr1,
Med12, Uqcrh, Ptms, Clptm1, Reep5, Cltc, Gpr162, Hnrnpdl, Napb, Ubl5, Pls3, Gtf2i, Sptan1, Tspan13, Kif5a, Rap1gap, Atp5f1a, Rpl23a, Gorasp2, Atp6v1b2, Cpne6, Psmd7, Rpl13, GM20341, Ran,
Park7, Rps6ka4, Fezf2, Meg3, Tle5, Psmd4, Ssbp2, Rraga, Sptbn2, Rufy3, Tagln3, Tra2b, Ank, Rtn2, Eef1a2, Rnf220, Scg2, Nsf, Cry2, Lmo4, Ppib, Syt1, Tubb4a, Tubb3-ps1, Rtn1,
Naa60, Srsf5, Plppr2, C1qa, Ndufb8, Ago2, Rpl7a, Atp6v0d1, Hsd17b12, Atp6v1c1, Yipf4, Sirpa, Tcf4, Tuba4a, Ppp3r1, Rpl37, Rps27a, Ahcyl1, Nfe2l1, Get3, Mark2, Stx7, Pisd, Gabarap, Sqstm1,
Gm6570, Efna3, Smap2, Rpl21, Xist, Rpl5, Atp6v0e2, Rplp1, Pabpn1, Ndufb5, 2900097C17RIK, Nap1l2, Atp1a1, Hpca, Rpl8, Tsc22d1, Gpr37l1, Guk1, Gm10845, Ndufb6, Prkar1a, Tubb3, Samd4b, Stmn1, Pfkp,
Akirin2, Cyfip2, Actb, Lypla2, Pabpc1, Entr1, Pitpnm1
